Set: Quantifying Rna-Protein Characterizes Recurrent GSE162366 11
Species: Homo sapiens
Database: Enrichr library RNAseq Automatic GEO Signatures Human
Study: GSE162366
Set type: genes differentially expressed between conditions of a GEO RNA-seq study

Up-regulated or higher (250):
MT-ND5, NR1D1, SHTN1, FAM3C, RPS15, LTA4H, HLA-E, EPAS1, PLAU, CDKN1A, RRM2B, ERMP1, PABPC1, CDCP1, SLC16A3, AC090094.1, MIB1, RPL13, LAMC2, HBE1, EZR, PITPNC1, MAL2, MID1IP1, SLC38A2,
PALLD, MYC, TMEM64, CYP24A1, MAN1A1, FKBP5, RPS18, GORASP2, MDK, MT-CYB, PSD3, RP11-572P18.1, HSPA5, ERI1, F2RL1, RPS3A, FAT1, RPL22L1, MAP1LC3B, MOSPD1, RPL9, GSR, TMED10, SREBF2, GLO1,
SERPINB1, MYO6, SPINT2, ATG12, RPL5, ITPRID2, RAB31, ISG15, CYFIP2, FTL, LRRC75A, DDX60L, GPX4, EPCAM, STMN3, RPS28, LAMB3, IL18, MT-CO3, EIF4A2, CAPN1, KRT8, TMEM200A, SEZ6L2, P4HB,
ADGRG6, TNNT1, GSE1, BHLHE40, CDC42EP1, DCXR, SPATS2, ACO2, KLHL36, PSAP, DUSP5, MSX1, F11R, FDXR, MXI1, GOT1, TRIB1, CERS6, EEF1A1, MT-ND4L, ANXA3, ABLIM1, MTUS1, YBX3, MT-ND2,
KDELR3, EEF1B2, PYCR1, CPS1, TENT5A, ASMTL, PYGL, SLC25A23, ACSL5, LGALS3, ACTG1, HLA-C, MT-CO1, EIF4B, CAMK2D, AP1M2, VCAN, SCD, SYT1, MYO5B, EIF3E, CPOX, MSI2, MLF1, SERINC5,
TGIF1, AP3S1, IER5L, SPRY4, MT-CO2, H1-0, DSP, CLDND1, MT-ATP6, SACK1H, IRS1, PAM, RNF141, PDLIM5, PRKACB, MEST, NDRG1, SEMA6B, RPL3, MT2A, CHPF, RPLP2, RPL12, PDE4B, GAA,
ITGB4, RPL4, FOXC1, MYH14, EREG, DSE, ASPH, ARHGAP29, MT-ND1, CYB5B, CLU, VAPA, WDFY1, CAV2, AREG, PLD3, DSG2, NIPSNAP1, HLA-B, MYO1D, UBC, PLIN3, RAB11FIP1, NT5E, LSR,
JUNB, ID1, DSC2, YWHAZ, HTR7, TOB1, HIPK3, LAPTM4B, EEF2, PPP3CA, AP1S3, SEL1L3, STK39, ASS1, HAS3, CKB, HLA-A, DKK1, HS3ST1, MKNK2, ODC1, GDF15, CLDN4, SFN, PTP4A1,
MT-ND3, JUP, GLG1, LRBA, MAGEB2, LRRK1, PTK7, MT-ND6, SLC25A39, MT-ND4, JPT1, EEF1A2, KITLG, TSC22D1, TSPYL1, APLP2, UBE2H, KLF10, IGFBP2, RPL36AL, RPL13A, RAB3B, FLNC, GLUL, SAT1,
TSPAN5, KRT19, SOX9, SCNN1A, AK3, CTSB, ERRFI1, ABHD10, MTRNR2L12, RPLP0, PDP1, IFITM3, LLGL2, TPT1, EFR3A, GNAI1, ISYNA1, CPE, EIF3D, NTSR1, AKAP12, TCF25, ITM2C, MYL12A, TFPI

Down-regulated or lower (250):
STOM, PSMD11, THBS1, LAMC1, NBPF15, SPARC, MICALL1, TOP2A, QKI, INTS3, DDX27, ITGA1, COL4A2, AP1M1, PEA15, UTP20, UHRF1, SLC39A1, LRATD2, CDC37, SF3B4, IRAK1, SMC1A, TCOF1, S100A10,
NPAS2, USP1, NOL6, MAGEA4, PSMC4, COL5A2, TPM1, SERPINE2, CPA4, ADRM1, MCM2, DARS2, HDGF, MPRIP, FOSL1, MYBL2, AFAP1, NEDD4, CTPS1, EDEM1, L1CAM, SLC43A3, HNRNPM, TRHDE, CSPG4,
CHAF1A, GLRX3, KIFC3, RBM39, KRT80, PHF14, IL6ST, KIF3C, ARL4C, HSPA8, TFAP2C, BTBD3, HSPA1A, SLC26A2, MAP7D1, FUBP1, IGF2BP1, SMARCA2, FLNA, PLAT, MMP2, UBAP2L, KIF11, ADGRG1, HAUS6,
CDH13, NF1, PSMD6, ATP8B2, FADS1, SH3PXD2A, ANKRD50, ST3GAL4, CTTN, PUM3, LTN1, F2R, PLCG1, FKBP10, LOXL4, SRPX, CENPE, DOCK4, CALM2, SLC20A1, ISG20L2, MLH1, ARHGEF2, LAMB1, SMG5,
NES, LRP1, TRMT6, IRS2, SMC4, BCOR, GPATCH4, URM1, MTCL2, NUP214, WWTR1, ARMC6, KHDRBS2, MCM8, AMOTL1, EIF2B1, ETS1, PRPF19, HEG1, NCOR1, PPM1F, SRSF1, PNPT1, MCAM, ZNF598,
CENPU, SAFB2, EIF3J, CENPF, MAP1B, TINAGL1, TUBB, ZMYND8, SKIC3, TGOLN2, CLSPN, MICAL3, DDX49, SH2B3, TPM3, LAMA4, KIRREL1, PPM1G, ZCCHC24, TRIP13, COL4A1, LMNB1, S100A16, PMP22, EMP1,
VIM, RASSF8, SRRT, PYGB, OBSL1, GNE, SMARCA4, RAD18, LIMCH1, PRSS23, EBNA1BP2, ETV4, PLAA, PCOLCE, FTSJ3, ROCK2, TRIM44, SRPRA, AMIGO2, CLMP, SPOCK1, NFIX, DNMT1, CACYBP, FOXM1,
COL9A3, HSPH1, IGFBP4, ENSA, SPRY2, RFC3, DBNL, DHX9, HMGA2, NEDD4L, UCHL5, TGFBR2, PFAS, DPYSL3, BOD1L1, TAGLN2, LMNA, PA2G4, SMC2, LARP1, ZBTB38, TOPBP1, WDR77, CRIM1, SULF2,
SPTBN2, TUBA1B, PLIN2, CIP2A, NRP1, LUC7L3, CAVIN1, MOCOS, S100A4, ERBB3, SEMA3B, NSUN2, HNRNPDL, ANKRD52, NCBP1, LAMA5, SEMA3A, TGFBI, AXL, TIMP3, MSH2, TUBB4B, CCN1, U2AF2, NETO2,
CEMIP2, SRSF2, ERAP1, FARSA, TNC, DDX39A, CHML, MYBBP1A, TXLNA, TGM2, HNRNPR, ARHGAP23, M6PR, MCM4, SFPQ, BRD4, FUS, CTSC, AKR1B1, MOSMO, AMOTL2, TSR1, CEBPZ, CSE1L, HMGN2
